Pooled Crispr Screens Intestinal GSE145185 3
Homo sapiens, Enrichr library RNAseq Automatic GEO Signatures Human

Study: GSE145185
Set type: genes differentially expressed between conditions of a GEO RNA-seq study

Up-regulated or higher (250):
AC006509.7, AC009133.22, AC012314.1, AC012314.2, AC012314.3, AC012314.4, AC012314.5, AC012314.6, ACTA2, ADAMTS17, ADAMTSL2, ADORA1, ADRA2C, AEN, AKT1S1, AL513122.2, ALPL, ANOS1, APBB1IP, APBB2, APCDD1, ARMCX1, ARNT2, ASCL2, ATP6V1C2,
AUTS2, AXIN2, B4GALNT4, BACE2, BAMBI, BCL2L2-PABPN1, BEX4, BTG2, CACNA1C, CACNA1E, CACNG4, CADPS, CCDC3, CCR1, CD200, CD5, CD81, CD8B, CD8B2, CDKN1C, CEACAM5, CELF2, CELF4, CEMIP2, CES1,
CHI3L1, CLSTN2, CMKLR1, COL11A2, COL18A1, COL9A2, COL9A3, COLGALT2, COMP, CRABP2, CST1, CTNNA2, CXCL14, CXCR4, DACT1, DCUN1D3, DEPDC7, DKK4, DLX3, DOC2B, DPEP1, DPYSL4, DRAM1, ECEL1, EDA2R,
EFR3B, EHD3, ENPP3, FAM110B, FAM171B, FAM222A, FASLG, FBXO22, FGF20, FLG, FLI1, FMNL3, FZD7, GALNT14, GCNT4, GDNF, GLCE, GLUL, GOLIM4, GPC1, GPR83, GPX3, GRAP, GRAPL, GSDMA,
GTF2IP4, HEPHL1, HLA-DOA, HLA-DPA1, HLA-DPB1, HOXB2, HOXB3, HOXB4, HOXB6, HRNR, HSPA12A, HSPB8, HUNK, ID4, IER5, IER5L, IGFBPL1, IGFL1, IGFL2, IL27RA, INPP5D, ITPR2, KCNJ2, KCNJ5, KIF7,
KRT5, KRT6A, LEF1, LEPR, LGR6, LOXL1, LRP8, LRRC32, LY6G6C, MAGED4, MAGED4B, MAN1A1, MAN2A1, MDFIC, MFSD2A, MICALL1, MIR1199, MIR1915HG, MME, MMP2, MTSS1, MTUS2, MXRA5, MYBPH, MYCN,
NACC2, NELL1, NFE2, NIPAL2, NKD1, NLK, NOD2, NOTCH3, NOTUM, NPSR1, NRCAM, NRXN3, NTRK2, NUDT19, OBSL1, ODAM, OLFM2, OXR1, PCBP4, PCDH19, PCMTD2, PLXDC2, PPP1R16B, PPP1R26, PPP2R2B,
PPP2R2C, PRODH, PRR36, PRSS16, PSTPIP2, PTGER2, PTK7, PTPRG, PTPRS, PXDN, RAB15, RASGRF1, RASL10B, RFTN1, RNF43, RORA, RP11-761N21.2, RRM2B, RUBCNL, SBSPON, SCN5A, SDC3, SEMA3F, SEMA5A, SERPINI1,
SESN1, SESN3, SFRP5, SH3RF3, SHC2, SKAP1, SLC14A1, SLC16A2, SLC18A2, SLC22A17, SLC25A3P1, SLC7A8, SLIT3, SMAD6, SMO, SMPX, SORBS2, SP5, SPATA18, SPEG, SUPT4H1, SYNPR, TLL2, TMEM150C, TMEM255B,
TMSB4XP4, TP53INP1, TRIP6, TRO, TSPAN6, TUBB2B, TYRO3, UCHL1, USP46, VANGL2, VSIG10L, VTN, VWA1, VWA2, VWA5B2, VWCE, WASF3, WFS1, WNT6, ZAP70, ZBTB7C, ZMAT3, ZNF253, ZNF503, ZNF704

Down-regulated or lower (250):
ABCA10 AC004057.1 AC069513.1 ADAM23 ADCY9 ADGRF1 ADGRF4 ALDH1A3 ALDH1L2 ANXA1 ARHGAP10 ARID1B ARMCX2 ATP5F1E ATP5MG ATP5PO BCAT2 BFAR BIK BLNK BLOC1S1 BMP2 BST2 C12orf76 C13orf42
CALM2 CAVIN4 CCL26 CEP126 CHCHD3 CLYBL COBL COL4A4 COMMD7 COTL1 COX4I1 COX5A COX6B1 COX7C COX8A CRIP1 CYP1B1 CYP26B1 CYP2B6 DBNDD2 DDX60 DYNLRB1 ECH1 ECHDC3 EDA
EEF1A1P12 EEF1A1P13 EEF1A1P4 EEF1A1P5 EFNA5 EHD2 EIF2AK2 EIF3FP3 EIF3K EIF4EBP1 EIF5AL1 EREG ERH ESD FAM131B FAM149A FBXL16 FGD2 FNIP2 FOXA3 FRMD4B FRY GALNT5 GALNT7 GAPDHP1
GCHFR GINM1 GLIS3 GNAZ GPX8 GSS GSTM1 GUSB HBEGF HCFC1R1 HDGFP1 HERC6 HIBADH HLA-B HLA-J HNF1B HNRNPA1L3 HNRNPA1P8 HOXC4 HPCAL1 HSD17B8 IFI16 IFI27 IFI27L1 IFI30
IFI35 IFI44 IFI6 IFIH1 IFIT1 IFIT5 IFT172 ITGBL1 JAGN1 JSRP1 KATNA1 KRT8P49 LATS1 LDHAP4 LPAR1 LRP11 LXN MAPRE2 MBD2 MDK MLLT3 MPV17 MRPL10 MTHFD1L MTRF1L
MTRNR2L4 MUC4 NAP1L1P1 NBEAL1 NDUFA1 NDUFA12 NDUFA2 NDUFA6 NDUFA7 NDUFA8 NDUFB3 NDUFB9 NDUFV2P1 NEDD4L NFIX NIPSNAP2 NSMCE1 NTN4 OAS2 P2RY1 PARP12 PCMT1 PCP4L1 PCSK9 PCTP
PDE10A PHGDH PIGP PIGT PLSCR1 POU5F1B PPIAL4C PPIL4 PPM1K PPP1R14BP3 PRAF2 PROCR PSMB8 PSMB9 PSME1 RCN1P2 RGS10 RMND1 ROBO3 RP11-1035H13.3 RP11-641D5.1 RPL10 RPL17 RPL23 RPL23A
RPL28 RPL30 RPL31 RPL32 RPL36 RPL36A RPL37 RPL37A RPL38 RPL39 RPL41 RPL41P2 RPL9 RPLP0P6 RPS11 RPS12 RPS15 RPS25 RPS27 RPS27P29 RPS2P5 RPS3 RPS3AP34 RPS3AP47 RRAGD
RTP4 SAP18 SCAF8 SH3KBP1 SHISA5 SHMT2 SLC9D1 SLCO4C1 SNRPD2 SNUPN SP100 SP110 SPATS2L SPESP1 SPINK5 SSBP2 ST3GAL6 STAT1 STEAP2 STN1 SYN1 SYT12 TAF10 TAGLN2P1 TAP1
TAP2 TATDN1 TCN1 TFB1M THOC7 TIAM2 TMEM179B TMEM242 TNFSF10 TOMM22 TOX2 TXN UBA52 UBE2L6 UBXN10 ULBP1 UQCRC1 USP18 UXT VCL WDR54 WDR72 XAF1 ZDHHC14 ZNF468
